# CNOT8

Organism: Homo sapiens
Source: CM4AI KOLF21J CRISPRi Gene Perturbation Atlas, Harmonizome

Up-regulated genes (222):
MOV10L1, PDIA4, HCN3, CTXN3, ZNF71, KLHDC1, ITIH2, CYP2E1, HIVEP2, OSGIN1, EXOC3L2, CLEC9A, STK4, ILDR2, ACAT1, KLF2, GPR37L1, P2RX4, MSLN, TMEM89, NAT2, CSF1R, DTX2, MAS1, VASN,
YPEL4, IL1R1, GOLGA8M, TAGLN, GNG4, TTC1, CD1C, HAS1, CNPY3, LGALS4, MEA1, VSIG8, ORM2, PCDHGB3, LCA5, SPINK9, PCP4L1, KANSL1, STX11, TBC1D26, IQCM, CC2D1B, FLT3LG, UBE2D1, CFAP61,
PADI6, IL10RA, PHKA1, ATP13A5, ZNF3, PRB2, SURF6, GPAT2, USO1, PGA5, WNT4, PLA1A, TEX48, SPHK1, MTX1, COA3, CIAO2A, PLA2G4B, GDAP1, NKX2-1, ZFP57, AVPR1B, APOL1, MCTS2, TRIM15,
TMEM233, GRIA2, RHOXF2B, DUOXA1, ZNF681, CYP27C1, TRIM23, SLC6A17, AKR7A3, SLC22A16, ABHD15, ARLN, GSTA1, TEKTIP1, EPO, RGPD3, TPRX1, SLC6A13, FABP1, ADIPOQ, SHE, SYT15, NHLRC4, TCTN2, GCM2,
ADORA3, GOLGA8K, NCR3, FAM153A, COX4I2, PI4KB, USP17L2, H2AP, JCAD, C10orf67, ZNF98, GDF10, MDFI, CNTNAP3, DYNAP, DBH, TRIML1, LRRC8B, RGPD4, IQCJ, ARG1, B4GALNT2, CCDC9B, LRTM2, GOLGA6L7,
ANKRD63, MYOT, CD274, PTGER2, FOXN1, PARD6B, CAVIN4, RNF113B, PIGX, KBTBD11, TBX18, FAM187B, ADGRA1, FGF17, DLL4, TMPRSS12, DDTL, TEX13C, XKR3, CFB, PTGER3, ZNF534, OR14A16, SLC7A4, GJA3,
NSG2, SMIM23, ARMH2, VSX2, OR13A1, KRT222, TM2D1, EPM2AIP1, TBCD, PLA2G5, IGFLR1, ANKRD65, TCF23, GPRIN1, NIPAL3, JADE1, OXT, C20orf144, KCNE2, CTXND2, CHRDL2, PRB1, FRMPD1, TAS2R5, ALDH3B1,
KLHL6, SLC30A2, CPSF6, EBF3, CD244, IL36G, CCDC195, OTOP3, TEX46, F8, ACTL10, MDFIC2, FCRL1, CLEC4D, GATA2, S100A1, TPH1, ACTR3C, ATP6V0D2, MYH13, VWA3A, FKBP1C, ALOX15B, ADGRE3, SACM1L,
SCNN1D, TUBB8, FBXO47, HBG2, RORC, GPR142, LRRC53, HSD3B2, ALKAL1, DOK2, SCRG1, FCAR, PHF19, FCER2, C5orf52, CPSF4L, ENTPD8, GSTT2, ALG6, KL, AVPR1A, INAFM2
